Gene list: Ticarcillin
Species: Homo sapiens
Database: Enrichr library LINCS L1000 Chem Pert Consensus Sigs
Set type: genes differentially expressed after treatment with a drug or compound
Resource: https://maayanlab.cloud/sigcom-lincs/#/Download

Up-regulated or higher (241):
ABCC4, ACTG2, ADAT1, ADCY9, ADIRF, AGTR1, AKAP12, AKR1B1, ALDH1A3, ALDOB, ALOX15B, ANPEP, AOC1, AP1S1, AQP3, ASB9, ATP9A, AXL, BTN3A2, C7, CA6, CADM1, CARHSP1, CBX7, CCL5,
CCR2, CD163, CD48, CDC25B, CDC42EP3, CDK6, CEACAM1, CEACAM5, CHP1, CHRDL1, CLEC2B, CNN1, COCH, COG7, COL1A1, COL4A6, COL6A3, COMMD4, CPS1, CRK, CST3, CST5, CTSC, CXCL12, CXCL14,
CYBA, DAXX, DCBLD2, DMBT1, DMTF1, DNAJA3, DNMBP, E2F2, EGR1, EGR3, EIF2S3, EIF5A, ELF5, EML3, EMP2, EPHB2, EPHB6, EPPK1, ESR1, F8, FAM171A1, FCGR2A, FGF13, FKBP5, FLNA,
FOSB, FOXF1, FXYD2, GALC, GANAB, GDE1, GGT1, GINS4, GNA11, GNG11, GTPBP8, GUSB, GZMK, HCFC1R1, HERC5, HLA-DMB, HMG20B, HS2ST1, HSD11B2, IFITM1, IGF2BP3, IL7R, ITGA6, ITGB3, ITK,
ITPRID2, KANK2, KAT6B, KIF5C, KLK3, KYNU, LAMA5, LAMC1, LAMP5, LANCL1, LDOC1, LGALS3, LPXN, LTBP3, LY75, MAFB, MAGEA12, MAGEA3, MAGEA6, MBTPS1, MCAM, MCTP2, MFSD1, MFSD12, MGP,
MKNK2, MLPH, MPHOSPH8, MRTFB, MSMB, MT1E, MT1F, MT1G, MT1H, MT1HL1, MT1M, MT1X, MT2A, MX2, MYH11, NAAA, NCALD, NETO2, NFYC, NME3, NOTCH2, NPAS2, NPTX1, NPY1R, NR2F1,
NR2F2, NRGN, NRP1, NTS, PCGF2, PDE2A, PDGFA, PDGFC, PDK1, PDZK1IP1, PECR, PER2, PHACTR4, PHC1, PIP, PIP4K2A, PKIG, PLN, PLPP1, PODXL, PPP1R16B, PPP3CA, PRB1, PRB3, PRB4,
PRKACB, PRR4, PSMB9, PTGER2, PTPRN2, PUDP, QPRT, RAB3B, RARRES1, RBP4, RPS4Y1, RRAGD, SAMHD1, SDC4, SELL, SEMA3G, SERPINA1, SGK1, SIDT2, SIM2, SKAP2, SLC12A2, SLC22A4, SLC25A12, SLC27A2,
SLC30A1, SLC34A2, SLC39A8, SLC3A1, SLC44A4, SLCO3A1, SMAD3, SMC1A, SMNDC1, STATH, STC1, STUB1, SULT1A1, TBC1D8, TBXA2R, TCF7, TCIM, TCN1, TFPI, TGFBI, TGFBR3, THAP11, THBD, TMC5, TMEM158,
TMSB15A, TMT1A, TNC, TRPV2, TSC2, TSC22D1, TSPAN4, TSPAN8, UBN1, UGT2B28, USP7, WFDC1, ZBTB16, ZDHHC4, ZNF652, ZW10

Down-regulated or lower (248):
CSRP2 RHOBTB3 KLHL41 CTSK MEOX2 DAD1 MYL6 YWHAH STK26 RASGRP3 SIRT3 SPINK1 RGCC SELE GASK1B TMEM176B LIMA1 UGT8 NDFIP1 NKX2-2 CX3CR1 GLUL MMP2 LEPR KRAS
CEMIP2 ENPP2 PLS3 CRCT1 SLC17A6 SERPINB2 PABPC3 KLK6 DEPP1 PBX3 GSDMB APPBP2 ZNF395 HOPX OXR1 SAMD4A CLCN4 FABP7 PPP4R1 HMGB1 KRT6A SPRR3 TBC1D31 CAV2 RAB25
ENOPH1 RCBTB1 SERPINB5 UBQLN2 ADGRG6 HSPA5 TOX SLC38A4 COL3A1 CTSG FGFR3 KRT14 IRF6 RUNX1 MBP IGSF3 TAGLN2 PKP1 ZFHX4 FIS1 SULF1 SQLE ATP6V1D TWIST1 GJA1
FBN2 KRT6B SOX11 DNAJC6 FLG AZU1 DFFB CDO1 DLK1 FAM117A RUNX1T1 CD200 FNDC3B NAP1L3 TUBB2A CORO1A ESRP1 CKAP4 FGF9 PEA15 LRRC15 GPR87 PGGHG CREG1 ASNS
GPSM2 COL11A1 USP6NL SLC39A14 PDGFD BEX1 SMARCA1 MPO GOLM1 CSTA KLK10 SCARB1 ARHGDIB AMPH SLC7A1 UAP1 LAMB1 SLC75A1 ISLR NEK7 HEBP2 KLF6 PEG3 EREG TMEM267
TACSTD2 ZFPM2 LAT2 FKBP11 SLC7A5 CTSZ BHLHE41 SPRR1B TTR VAMP8 PEG10 CYP1B1 S100A14 TTN SET TES DIO2 F3 PTPRZ1 AKR1B10 KRT5 MFAP5 TSPAN13 DSP HPGD
ZFP36L2 TUBB2B SNX7 PDE4B NFE2 PTN HMGB2 SEC24D S100A7 CHAC1 MXRA5 ABLIM1 VAPA S100A9 EIF1AY GNAS RHCG RGS16 KHDRBS3 GATM VSNL1 S100A8 NR1D2 SELENOW HMGCS1
UBL3 NAP1L2 IL1RN GUCY1A1 TFPI2 SCEL RCAN2 MYL12B PNMA2 CALR ASCL1 KLK5 MYB RAB14 LTF TEX2 SEMA3C PPP2R5E DDX3Y CA10 RAD21 PMP2 RTN4 FTH1 PCSK2
KLK12 TDG TIMP3 ANK2 MARK1 PUF60 S100A2 GAL PLPP3 KRT7 TFRC TNFAIP3 ZBED2 SYBU SHTN1 INHBE HHEX DSC2 ZIC1 PLOD2 PVALB CELF2 EHD4 NAA15 SCRG1
SUSD5 STMN2 LCN2 TSKU CRABP2 UBE2A EPB41L3 PTPRE OAT CALM3 PERP CHD7 ACKR3 ZNF22 RRP12 TBC1D12 ABAT LRIG1 SPON2 GFAP COL5A2 RND1 TTC9
